Increased drug resistance in A-375, Vemurafenib 2 µM
Homo sapiens, BioGRID ORCS

With the GECKOv1 library screened in lentiCRISPRv1, 31 genes showed vemurafenib resistance (A-375 cells; STARS analysis at FDR < 10%).

Cells: A-375 (Melanoma Cell Line)
Setup: Drug Exposure, 14 Days, Vemurafenib 2 µM
Phenotype: response to chemicals
Library: GECKO (CRISPRn, knockout, Cas9)
Format: Pool, positive selection
Genes scored: 883
Analysis: STARS
Hit criterion: Score.2 (FDR) < 0.1
Study: Doench JG (2016), PMID 26780180

Hits (31):
- MED12 (mediator complex subunit 12): STARS Score 15.1
- NF2 (NF2, moesin-ezrin-radixin like (MERLIN) tumor suppressor): STARS Score 14.4
- MED15 (mediator complex subunit 15): STARS Score 10.6
- TADA2B (transcriptional adaptor 2B): STARS Score 10.5
- PDCD10 (programmed cell death 10): STARS Score 10.5
- CUL3 (cullin 3): STARS Score 10.3
- TADA1 (transcriptional adaptor 1): STARS Score 8.84
- SGF29 (SAGA complex associated factor 29): STARS Score 8.19
- TAOK1 (TAO kinase 1): STARS Score 7.23
- CCNC (cyclin C): STARS Score 7.09
- TAF6L (TATA-box binding protein associated factor 6 like): STARS Score 6.94
- RNF7 (ring finger protein 7): STARS Score 6.45
- NF1 (neurofibromin 1): STARS Score 6.44
- MED23 (mediator complex subunit 23): STARS Score 6.17
- KCTD10 (potassium channel tetramerization domain containing 10): STARS Score 6.13
- TAF5L (TATA-box binding protein associated factor 5 like): STARS Score 5.67
- BBX (BBX high mobility group box domain containing): STARS Score 5.51
- MED19 (mediator complex subunit 19): STARS Score 5.44
- MED16 (mediator complex subunit 16): STARS Score 5.32
- UBE2E1 (ubiquitin conjugating enzyme E2 E1): STARS Score 5.04
- ANKRD13C (ankyrin repeat domain 13C): STARS Score 4.89
- SPRED1 (sprouty related EVH1 domain containing 1): STARS Score 4.85
- EED (embryonic ectoderm development): STARS Score 4.66
- PIGZ (phosphatidylinositol glycan anchor biosynthesis class Z (Gwada blood group)): STARS Score 4.57
- KDM5C (lysine demethylase 5C): STARS Score 4.56
- PTPN14 (protein tyrosine phosphatase non-receptor type 14): STARS Score 4.48
- ERP27 (endoplasmic reticulum protein 27): STARS Score 4.4
- CTSB (cathepsin B): STARS Score 4.35
- RAB20 (RAB20, member RAS oncogene family): STARS Score 4.3
- ZEB2 (zinc finger E-box binding homeobox 2): STARS Score 4.3
- RASAL2 (RAS protein activator like 2): STARS Score 4.29
